Organism: Homo sapiens
Source: Enrichr library LINCS L1000 Chem Pert
Set type: genes differentially expressed after treatment with a drug or compound
Resource: https://clue.io/

Up-regulated or higher (55):
ACAP1, ACTG1, AIPL1, ARHGEF3, ATP5F1D, B9D2, C11orf71, C3, CALM3, CAMK2B, CAPN10, CBFA2T2, CCL25, CD3E, CDC42BPA, CDH3, CEP76, CLPX, COMMD8, CTRB2, CYP4A11, DBH, DLGAP4, DNAJB4, DNMT3L,
DPY19L2P2, DSG2, EBP, ENTREP3, FBXO21, GRIK1, GTF2H3, H2BC8, HLF, IL27RA, ITGB1BP1, JPT2, KRT12, LAP3, MPC2, MYO10, NR0B2, NR4A3, POU5F1P4, PPFIBP2, PSTPIP2, RFC2, SKIC2, SLC19A4P, SLC5A6,
SMC1A, TAOK2, TLCD3A, XK, YIPF1

Down-regulated or lower (51):
- ABCG1 (ATP binding cassette subfamily G member 1)
- ADAMTS8 (ADAM metallopeptidase with thrombospondin type 1 motif 8)
- AKAP9 (A-kinase anchoring protein 9)
- AKR1C1 (aldo-keto reductase family 1 member C1)
- ARTN (artemin)
- ASMT (acetylserotonin O-methyltransferase)
- BUB1 (BUB1 mitotic checkpoint serine/threonine kinase)
- CALM1 (calmodulin 1)
- CD27 (CD27 molecule)
- CD68 (CD68 molecule)
- CD82 (CD82 molecule)
- CDK6 (cyclin dependent kinase 6)
- CDKL3 (cyclin dependent kinase like 3)
- COPB2 (coat protein complex I subunit beta 2)
- CPSF7 (cleavage and polyadenylation specific factor 7)
- CYLC1 (cylicin 1)
- DHRS2 (dehydrogenase/reductase 2)
- DHX9 (DExH-box helicase 9)
- DPYSL4 (dihydropyrimidinase like 4)
- DUOX2 (dual oxidase 2)
- DUSP1 (dual specificity phosphatase 1)
- ERG (ETS transcription factor ERG)
- ETF1 (eukaryotic translation termination factor 1)
- FBN2 (fibrillin 2)
- FIRRM (FIGNL1 interacting regulator of recombination and mitosis)
- FPGS (folylpolyglutamate synthase)
- HNRNPL (heterogeneous nuclear ribonucleoprotein L)
- IFNA2 (interferon alpha 2)
- IGFBP2 (insulin like growth factor binding protein 2)
- IL1R1 (interleukin 1 receptor type 1)
- KEAP1 (kelch like ECH associated protein 1)
- LINC01565 (long independently transcribed non-coding RNA 1565)
- MELK (maternal embryonic leucine zipper kinase)
- MYOZ1 (myozenin 1)
- PDIA6 (protein disulfide isomerase family A member 6)
- PLK1 (polo like kinase 1)
- PPIG (peptidylprolyl isomerase G)
- PREPL (prolyl endopeptidase like)
- RAB11B (RAB11B, member RAS oncogene family)
- RAB11FIP2 (RAB11 family interacting protein 2)
- SNTB2 (syntrophin beta 2)
- VPS51 (VPS51 subunit of GARP complex)
- ZNF787 (zinc finger protein 787)
- ZNF79 (zinc finger protein 79)
- ZNHIT2 (zinc finger HIT-type containing 2)
- ZNHIT3 (zinc finger HIT-type containing 3)
- ZNHIT6 (zinc finger HIT-type containing 6)
- ZSCAN12 (zinc finger and SCAN domain containing 12)
- ZSCAN16 (zinc finger and SCAN domain containing 16)
- ZYX (zyxin)
- ZZEF1 (zinc finger ZZ-type and EF-hand domain containing 1)

Set: CPC010 HEPG2 6H-wortmannin-10.0
